Organism: Homo sapiens
Source: Harmonizome dataset Tahoe Therapeutics Tahoe 100M Perturbation Atlas
Set type: drug perturbation
Association: gene-drug perturbation associations by differential expression of gene following drug perturbation
Measurement: gene expression by RNA-seq

Increased expression (100):
FN1, CEMIP, HSP90AB1, NDRG1, ITGB1, MYH9, PTPN14, TGM2, PKM, POTEF, LDHA, UBR5, CD44, CLIC4, MSN, ASPH, PGK1, SPARC, MCL1, PSD3, PABPC1, CENPF, ATP2B1, FKBP1A, RBPJ,
CTNNB1, VEGFA, PHLDA1, THBS1, AFAP1, STC1, NRP1, ENO1, ITCH, TXNRD1, KMT2E, YEATS2, GBE1, FAM20C, CCNL1, HUWE1, FNDC3B, NPAS2, GSK3B, PCBP2, MYO1B, DOCK5, CDK19, PHC2, PDE4D,
SNAP25, ANKRD28, SETD5, CAPZB, COPA, MCTP2, DIAPH3, RTN4, VMP1, KDM2A, NUP58, EYA1, ZNF638, PPP1R15A, IGFN1, NF1, SKAP2, NBEAL1, SPRED1, COL5A1, DPYSL3, SDC4, UACA, HNRNPA1, ZNF148,
PTK2, CSNK1A1, LIMD1, PLEC, CDKN2A, CSDE1, PRKAR1A, INSIG2, TMF1, PCM1, XPO1, ARRDC3, C1D, SFPQ, CANX, MMP14, P4HB, HNRNPDL, COL7A1, TP63, RB1CC1, MYADM, ADAM17, HNRNPA3, PHF21A

Decreased expression (100):
GAPDH, HSPA5, CDH13, HLA-B, NAV1, VIM, B2M, COL1A1, FRMD4A, LOXL2, ANXA2, ITPR1, CXCL8, HSP90B1, SP100, TPT1, ABL2, FTL, EXT1, IGFBP3, CADM1, TMEM178B, TGFBI, ARL4C, RPLP1,
ZSWIM6, H1-0, HDAC9, IFI6, RALY, ZBTB38, TRIO, LPP, TENT5A, COL6A2, SQSTM1, APCDD1L, TMSB10, ERO1A, S100A10, DLG1, HLA-E, RPL35A, HLA-A, GNB1, INHBA, MARCKS, ZEB1, RPS8, IFIH1,
PARP14, IER3, TNNC1, HLA-C, SERPINE1, ERRFI1, XAF1, AKAP12, RPL23, HMGB1, TGFB1, SPOCK1, RIGI, KCNMA1, PALM2AKAP2, ACTG1, JARID2, RPL11, CAVIN1, RPL26, IFRD1, RAB7A, RPS6, SMAD3, ZC3HAV1,
BZW2, FHIT, IFITM3, ADM, IL1B, COL5A3, CCDC138, TFPI2, RPS25, ADAMTS6, RPL28, RPL34, LPCAT2, IQCJ-SCHIP1, MT2A, GLIS3, PEAK1, DIP2C, NABP1, CNTNAP2, UBE2E2, EML5, LHFPL2, RPS6KC1, AGO3

Gene list: Bestatin (hydrochloride)_RPMI-7951
Bestatin (hydrochloride) perturbation in RPMI-7951 cell line (Tahoe Therapeutics)
